Organism: Homo sapiens
Source: Enrichr library LINCS L1000 Chem Pert
Set type: genes differentially expressed after treatment with a drug or compound
Resource: https://clue.io/

Up-regulated or higher (98):
ANXA4 ARL6IP5 ASCL1 ATP2A3 ATP9A BPIFA1 C1S C3 CAPN1 CD9 CDH1 CEBPD CFB CHMP6 CITED2 COL11A1 CP CST6 CTSA CYB5A DDX17 DEFB1 DEPTOR DNAJC15 EPHX1
FGA FGB FGG FOLR1 GOLGA8A GOLGA8B GRN GSN HBB HLA-B HMGCS1 HMOX1 HNRNPDL IGKV4-1 IGL IGLL3P IGLV2-23 IKBKE IL6ST ITGAV JUP KCNJ16 KRT19 KRT7 LCN2
MAOA MSMB MUC1 NEAT1 NEU1 NNMT NUPR1 PBXIP1 PIK3IP1 PLAAT3 PLAAT4 PRSS23 PSAP RALGDS RARRES1 RARRES2 RSRP1 SCNN1A SEL1L3 SERINC3 SERPINA1 SH3YL1 SLC38A10 SOX4 SPINK1
SPINT2 STK26 STOM STXBP6 SULF1 SYNE2 TACSTD2 TIMP3 TM7SF2 TNFSF10 TOM1L1 TOX3 TPSAB1 TPSB2 TPST2 UCP2 VCAN VTCN1 WFDC2 XBP1 XIST ZBTB18 ZNF586

Down-regulated or lower (47):
- HPGD (15-hydroxyprostaglandin dehydrogenase)
- SLCO4A1 (solute carrier organic anion transporter family member 4A1)
- PLA2G2A (phospholipase A2 group IIA)
- MCM2 (minichromosome maintenance complex component 2)
- EREG (epiregulin)
- PHLDA1 (pleckstrin homology like domain family A member 1)
- AREG (amphiregulin)
- SLC16A1 (solute carrier family 16 member 1)
- TYMS (thymidylate synthetase)
- TIAM1 (TIAM Rac1 associated GEF 1)
- ARL4C (ARF like GTPase 4C)
- SPRY2 (sprouty RTK signaling antagonist 2)
- TIMELESS (timeless circadian regulator)
- CA2 (carbonic anhydrase 2)
- IER3 (immediate early response 3)
- PTX3 (pentraxin 3)
- HERC5 (HECT and RLD domain containing E3 ubiquitin protein ligase 5)
- CDC25A (cell division cycle 25A)
- BCHE (butyrylcholinesterase)
- AURKB (aurora kinase B)
- IL1R2 (interleukin 1 receptor type 2)
- PCNA (proliferating cell nuclear antigen)
- RGS5 (regulator of G protein signaling 5)
- FXYD6 (FXYD domain containing ion transport regulator 6)
- ABHD6 (abhydrolase domain containing 6, acylglycerol lipase)
- GPER1 (G protein-coupled estrogen receptor 1)
- MTHFD1 (methylenetetrahydrofolate dehydrogenase, cyclohydrolase and formyltetrahydrofolate synthetase 1)
- DLGAP5 (DLG associated protein 5)
- MCTP1 (multiple C2 and transmembrane domain containing 1)
- PHLDA2 (pleckstrin homology like domain family A member 2)
- COL9A3 (collagen type IX alpha 3 chain)
- DUSP6 (dual specificity phosphatase 6)
- HBEGF (heparin binding EGF like growth factor)
- PLK1 (polo like kinase 1)
- DTL (denticleless E3 ubiquitin protein ligase adapter)
- MGLL (monoglyceride lipase)
- CCNB2 (cyclin B2)
- MAFF (MAF bZIP transcription factor F)
- FOSL1 (FOS like 1, AP-1 transcription factor subunit)
- DUSP4 (dual specificity phosphatase 4)
- NCAPG2 (non-SMC condensin II complex subunit G2)
- ABCA8 (ATP binding cassette subfamily A member 8)
- MLLT11 (MLLT11 transcription factor 7 cofactor)
- PCDH9 (protocadherin 9)
- DPYSL2 (dihydropyrimidinase like 2)
- CCND1 (cyclin D1)
- RRM2 (ribonucleotide reductase regulatory subunit M2)

Set: LJP006 HCC515 24H-gefitinib-0.37
